Organism: Homo sapiens
Source: Enrichr library LINCS L1000 Chem Pert
Set type: genes differentially expressed after treatment with a drug or compound
Resource: https://clue.io/

Up-regulated or higher (75):
FBLN1 CBLL1 CCDC106 APC2 ASMT CEP72 FAIM HSPG2 PPP1CC HEMK1 CACNA1G PAX4 STIMATE ALG8 KBTBD11 RAP1GAP NOSIP TATDN2 TBC1D1 CDC40 CYLD CYP3A43 CPD SYK AKAP13
PRKAG2 CDH3 CDC42EP1 CEP76 HNF4G NPC1 IFNGR1 F7 HOMER2 IKBKB IFT122 COL19A1 C5 APAF1 CLEC4M DDB1 CREM ATRAID FOXRED2 HDAC6 ASRGL1 EZH1 FGF5 AHR CCL18
HPRT1 CHRNA9 UBQLN2 CD84 GRN TRIM13 CAPZB FBXL12 HLTF CORO1A GHR IKBKE APOBR KIF2C MPC2 CCL25 ABCA4 PLCE1 HSPA1L TLCD3A PPARG SLC5A6 GABARAPL1 SKIC2 CEP83

Down-regulated or lower (106):
CD164, ATP5MJ, ZC2HC1C, BAD, DUSP3, ARHGDIB, CENPA, PAFAH1B3, ASS1, FRAT2, FOLH1, ADAM22, GUCY1A2, BTN3A1, CDC16, ANK2, GFI1B, MYL9, AJAP1, ARL1, ATP6V1D, CCL22, NALF2, ADAM5, IARS2,
ASB1, NENF, DEGS1, HROB, GINS2, CES3, GTF2A1, ADGRE3, TOR1A, EED, COPS7B, CRK, GPRASP3, RPL39L, ZDHHC6, CALU, TDRD3, PGM1, GNAO1, CD86, FAM234B, APOA1, APPBP2, CD84, BAHD1,
GJB5, CACNA1I, APAF1, GPR25, ELMO1, PLEKHH3, ZNF232, PRKAR1B, KCNQ3, CCL5, LAMA3, OGDH, BEX4, ADCY1, ANKRD36BP2, ATP6V1E1, FERMT2, ASCL1, CDH18, COPS8, ESRRA, EHMT1, GMIP, FBXW4P1, WASF3,
GNA15, ZNF821, H2AZ2, COA1, ANKRD27, LAGE3, LSR, C2CD2, ADAMTS7, CD47, CDKL5, STAT5B, CDK16, ACTB, TIMM17B, EGFR, ASB8, GPATCH3, B4GALT7, FRAT1, BABAM2, H2AC8, SACK1E, ADCK2, ARMH3,
ATP5PF, ATP6V0E2, DAXX, GPX7, PTPN21, GNG5

Gene list: CPC006 A549 24H-tw 37-10.0
